Organism: Homo sapiens
Source: Harmonizome dataset LINCS L1000 CMAP Signatures of Differentially Expressed Genes for Small Molecules
Set type: small molecule perturbation
Association: gene-small molecule associations by differential expression of gene following small molecule perturbation
Measurement: gene expression by L1000 assay

Increased expression (26):
1060P11.3, ALDOA, CDKN1A, CENPE, CKB, CRELD2, DDIT4, F13A1, FOSL1, H2AC6, H2BC21, H2BC8, HACD1, ID1, PALMD, PAPSS2, PCSK1N, PEG3, PRSS8, SLC35F2, SVIL, TFAP2C, TMEM45A, TRIM16, VDAC1,
XIST

Decreased expression (25):
CD24, CDKN2C, CGRRF1, CHRDL1, CPE, CSRP2, CXCL14, CYTL1, EPHA3, FABP5, FGL2, GALNT3, IL17RB, ITM2A, MERTK, PCNA, POLR2I, RNASE4, SNRPB, SPARC, SUPV3L1, TBCB, TBL1XR1, TMSB15A, TP53

Gene set: BRD-K55187425_ON-01910_MCF7_24_h_0.04_um
